Organism: Homo sapiens
Source: CM4AI KOLF21J CRISPRi Gene Perturbation Atlas, Harmonizome

Up-regulated genes (216):
MBLAC1, RNF130, TNFRSF19, C1QL3, ZRANB1, NXNL1, CBX1, LOC124909439, UCP3, SHOX2, SLCO1B3, VSIG10L2, LRIT3, PCYT1A, ACIN1, IFITM10, ACE2, VSIR, LAS1L, ZNF592, NCR3, RPP14, ANKRD30A, SS18L2, SIAH3,
OLIG1, CHI3L2, PRKRIP1, LOC102723971, DIO2, SLC6A12, RGSL1, DERPC, VCX3A, WNT5B, GRAP, PMP2, OR2A25, ASIC4, PPP3CC, CCT5, LNPK, MMD2, EGR4, MS4A6E, MFAP1, CARD9, SUMF1, LMX1B, KCND3,
PCDHB9, CIDEA, PRSS12, XPNPEP2, DNAAF6, PDC, GPR35, MBOAT4, KLF1, ACTL10, NLRP3, TEP1, ERP29, TEX101, ICAM2, NECTIN4, PAX6, WNT1, ADTRP, FGF21, ANGPTL3, CHRD, C11orf87, DHRS9, SPATA31H1,
TRIM77, GGNBP2, NPIPB8, GP1BB, SLX1B, MMP23B, IL1B, TDRD1, FIBIN, C8orf89, KIAA1755, GORAB, SLC26A1, KCNE1, ADGB, RNASE10, MAPK8IP2, CCL27, ODAPH, MMP21, LTBP1, MDH2, C5orf46, SAMD9L, HEPACAM,
CRYBB2, PPP1CB, BTNL3, FMN2, KCNG3, TMEM100, TRIML1, PLN, TSSK1B, DUSP29, PSG9, P2RX3, SLC30A4, C8orf74, DNAJC2, PRELP, LILRA6, DRC5, MPO, F2RL2, SLC2A5, DOK2, RD3, MYOC, RBP4,
SLC25A11, BARX2, OR2AG2, NBPF10, RNFT1, LITAFD, ZNF805, AFP, SPMIP10, HAO2, FOXR1, HTR4, C8A, FAM9B, LOC124903372, SLC44A3, KLRK1, NR0B1, OXA1L, DIRAS3, SPATA32, TNFRSF4, ANKRD22, MTERF1, ALDH5A1,
GPR162, WDR46, GOLGA6L2, PRDM1, CFAP47, GNAT3, C8orf48, MRPL53, CATIP, PRSS38, SLC46A2, SLC51A, NR5A1, GDF9, GPD1, TAX1BP3, ORM1, CTRB1, OR10A4, NPAP1, R3HDML, SHISA8, CHORDC1, ST6GALNAC1, GFRA4,
CFAP184, SULT1A4, TMEM132C, TREML1, PLEKHF2, ALPK2, ASPG, SLC39A5, CYP4B1, PCDHGB2, SPEGNB, ANXA7, SERPINA11, RLBP1, TIMD4, TOR4A, CYBB, CEBPA, CEP295NL, FAM24B, MFNG, CHAD, RNF151, TBC1D26, MISP,
NRGN, TMEM255B, AMIGO1, C4orf17, RTL9, RFPL3, ZNF726, SYT15, NAPSA, NOBOX, ZNF705A, FLRT2, CHRNG, CASQ2, CFAP97D2, ZNF843

Silenced gene: CYB5R1
